Organism: Homo sapiens
Source: Harmonizome dataset Carcinogenome Chemical Perturbation Carcinogenicity Signatures
Set type: small molecule perturbation
Association: gene-small molecule perturbation associations by differential expression of gene following small molecule perturbation
Measurement: gene expression by L1000 assay

Increased expression (32):
PACSIN3, MAMLD1, CHMP6, TIMM17B, MAPKAPK2, HMGA2, ITGB5, CCNF, CCND1, TRIB1, NECTIN2, ERO1A, TMEM50A, HSD17B11, HMGB3, ZMIZ1, BMP4, LGALS8, MYL9, DDB2, KIF11, ROCK1, CKAP5, RASSF4, KIFC3,
IL13RA1, ARHGAP5, KIF18B, NGF, HIP1R, STMN1, IGFBP4

Decreased expression (18):
- PDLIM1 (PDZ and LIM domain 1)
- ADH5 (alcohol dehydrogenase 5 (class III), chi polypeptide)
- PGM1 (phosphoglucomutase 1)
- VAV3 (vav guanine nucleotide exchange factor 3)
- MPC2 (mitochondrial pyruvate carrier 2)
- ABCB6 (ATP binding cassette subfamily B member 6 (LAN blood group))
- GFOD1 (Gfo/Idh/MocA-like oxidoreductase domain containing 1)
- ALDOC (aldolase, fructose-bisphosphate C)
- MOCS2 (molybdenum cofactor synthesis 2)
- CDC40 (cell division cycle 40)
- PCDH17 (protocadherin 17)
- TRIM37 (tripartite motif containing 37)
- NME1 (NME/NM23 nucleoside diphosphate kinase 1)
- MFAP1 (microfibril associated protein 1)
- LRRC47 (leucine rich repeat containing 47)
- DDIT4 (DNA damage inducible transcript 4)
- ENTPD7 (ectonucleoside triphosphate diphosphohydrolase 7)
- P2RX5 (purinergic receptor P2X 5)

Gene list: CRCGN015_HEPG2_48H:G17
sirolimus 3.33 um perturbation at 48 h in HEPG2 (Carcinogenome)
